Organism: Rattus norvegicus
Source: Enrichr library TG GATES 2020
Set type: genes differentially expressed in rat or human cells and tissues after a compound
Resource: https://toxico.nibiohn.go.jp/english/

Genes (93):
- Abcc3 (ATP binding cassette subfamily C member 3)
- Abhd3 (abhydrolase domain containing 3, phospholipase)
- Acat2 (acetyl-CoA acetyltransferase 2)
- Acot3 (acyl-CoA thioesterase 3)
- Acot4 (acyl-CoA thioesterase 4)
- Acsm5 (acyl-CoA synthetase medium-chain family member 5)
- Akr1b7 (aldo-keto reductase family 1, member B7)
- Aldh1a1 (aldehyde dehydrogenase 1 family, member A1)
- AMD2
- Anks4b (ankyrin repeat and sterile alpha motif domain containing 4B)
- Aqp1 (aquaporin 1)
- Por (cytochrome p450 oxidoreductase)
- Arpc4 (actin related protein 2/3 complex, subunit 4)
- Bckdhb (branched chain keto acid dehydrogenase E1 subunit beta)
- Ccnl2 (cyclin L2)
- Cd14 (CD14 molecule)
- Cdc50b (cell division cycle 50 P4-ATPase accessory subunit B)
- Cdca3 (cell division cycle associated 3)
- Cdkn1a (cyclin-dependent kinase inhibitor 1A)
- Cldn25 (claudin 25)
- Cpt1a (carnitine palmitoyltransferase 1A)
- Crem (cAMP responsive element modulator)
- Cyp1a2 (cytochrome P450, family 1, subfamily a, polypeptide 2)
- Cyp26a1 (cytochrome P450, family 26, subfamily a, polypeptide 1)
- Cyp4a8 (cytochrome P450, family 4, subfamily a, polypeptide 8)
- Dact2 (dishevelled-binding antagonist of beta-catenin 2)
- Dgkd (diacylglycerol kinase, delta)
- Dmac2l (distal membrane arm assembly component 2 like)
- Dnajb6 (DnaJ heat shock protein family (Hsp40) member B6)
- Dusp1 (dual specificity phosphatase 1)
- Ednra (endothelin receptor type A)
- Elovl6 (ELOVL fatty acid elongase 6)
- Gas5 (growth arrest specific 5)
- Gcdh (glutaryl-CoA dehydrogenase)
- Gsta3 (glutathione S-transferase alpha 3)
- H1f0 (H1.0 linker histone)
- H2-q7-ps1 (histocompatibility 2, Q region locus 7 like, pseudogene 1)
- Hsd17b7 (hydroxysteroid (17-beta) dehydrogenase 7)
- Hsph1 (heat shock protein family H (Hsp110) member 1)
- Hykk (hydroxylysine kinase)
- Idi1 (isopentenyl-diphosphate delta isomerase 1)
- Inhbe (inhibin subunit beta E)
- Insig1 (insulin induced gene 1)
- Ipo11 (importin 11)
- Irf2bp2 (interferon regulatory factor 2 binding protein 2)
- Kcnj15 (potassium inwardly-rectifying channel, subfamily J, member 15)
- Klf13 (KLF transcription factor 13)
- LOC100912167 (uncharacterized LOC100912167)
- Lox (lysyl oxidase)
- Mfsd2a (MFSD2 lysolipid transporter A, lysophospholipid)
- Mier3 (MIER family member 3)
- Mmp15 (matrix metallopeptidase 15)
- Nr3c1 (nuclear receptor subfamily 3, group C, member 1)
- Obi1 (ORC ubiquitin ligase 1)
- Pabpc1l2a (poly(A) binding protein, cytoplasmic 1-like 2A)
- Pdxkl1 (pyridoxal kinase like 1)
- Pik3c2g (phosphatidylinositol-4-phosphate 3-kinase, catalytic subunit type 2 gamma)
- Pklr (pyruvate kinase L/R)
- Pla2g2a (phospholipase A2 group IIA)
- Plbd1 (phospholipase B domain containing 1)
- Ppfibp1 (PPFIB scaffold protein 1)
- Ppp1r10 (protein phosphatase 1, regulatory subunit 10)
- Ppp2r1b (protein phosphatase 2 scaffold subunit A beta)
- Prlr (prolactin receptor)
- Rbpj (recombination signal binding protein for immunoglobulin kappa J region)
- Rcn2 (reticulocalbin 2)
- Rt1-ec2 (RT1 class Ib, locus EC2)
- RT1-S3 (RT1 class Ib, locus S3)
- S1pr2 (sphingosine-1-phosphate receptor 2)
- Simc1 (SUMO-interacting motifs containing 1)
- Slc13a4 (solute carrier family 13 member 4)
- Slc22a5 (solute carrier family 22 member 5)
- Slc22a8 (solute carrier family 22 member 8)
- Slc6a6 (solute carrier family 6 member 6)
- Slco1a4 (solute carrier organic anion transporter family, member 1a4)
- Sqle (squalene epoxidase)
- Ssx2ip (SSX family member 2 interacting protein)
- St8sia1 (ST8 alpha-N-acetyl-neuraminide alpha-2,8-sialyltransferase 1)
- Stx2 (syntaxin 2)
- Tardbp (TAR DNA binding protein)
- Tiparp (TCDD-inducible poly(ADP-ribose) polymerase)
- Tmem9 (transmembrane protein 9)
- Tmx4 (thioredoxin-related transmembrane protein 4)
- Tom1l2 (target of myb1 like 2 membrane trafficking protein)
- Trim24 (tripartite motif-containing 24)
- Tsku (tsukushi, small leucine rich proteoglycan)
- Ugt2b1 (UDP glucuronosyltransferase 2 family, polypeptide B1)
- Usp2 (ubiquitin specific peptidase 2)
- Vasn (vasorin)
- Xiap (X-linked inhibitor of apoptosis)
- Zfp68 (zinc finger protein 68)
- Zfp697 (zinc finger protein 697)
- Zfp958l1 (zinc finger protein 958 like 1)

Gene list: 28d TRZ
